Organism: Homo sapiens
Source: Enrichr library Gene Perturbations from GEO
Set type: genes differentially expressed after knockdown, knockout, mutation or overexpression of the named gene
Resource: http://www.ncbi.nlm.nih.gov/geo/

Up-regulated or higher (280):
ABCC6P1, ABHD3, ADAM20P1, ADCY7, ADH1A, ADH1B, AKR1B10, ANGPT1, ANKRD1, ANKRD36, ANKRD46, ANTXR2, APBB2, APOBEC3B, APOE, AQP4-AS1, ARL6IP6, ATAD2, ATP1B1, C12orf75, C8orf76, CA2, CASP14, CAV1, CCL8,
CCNE2, CD24, CD36, CDH1, CDH6, CDKL2, CENPH, CENPK, CEP170P1, CHN1, CHST11, CIDEC, CKB, CKMT1A, CMBL, CMKLR2, COL11A2, COL5A1, COPS5, COX6C, COX7B, CPA4, CPNE3, CRIP2, CRISPLD1,
CRYAB, CTNNAL1, CYBRD1, CYC1, CYP4F12, CYRIB, DCAF13, DCLRE1B, DECR1, DHFR, DHRS9, DLEU2, DOCK10, DOCK11, DPT, DPY19L4, DSCC1, DSEL, DUSP10, EBAG9, EFR3A, ELOC, EMP2, EMP3, ENC1,
ENY2, ERVH-4, FAABTP, FABP5P3, FAM91A1, FBXO32, FGF9, FIBIN, FLJ38894, FLJ46010, FLRT3, FMO1, FN1, GABRQ, GEM, GINS2, GMPR, GPNMB, GPR155, GPR161, GRK3, H1-1, H1-3, H1-5, H19,
H2AC12, H2AC13, H2AC14, H2AC7, H2AC8, H2BC14, H2BC4, H2BC7, H3C1, H3C11, H3C13, H4C13, H4C4, HELLS, HLF, HMGN3, HPD, HPGD, HSPA2, ID3, IDH2, IFI30, IGBP1P1, IGFBP3, IL17RE,
IMPA1, ING2, INTS8, IQGAP2, ITGB1BP1, KAT2B, KCNJ2, KCNK3, KCNMA1, KIAA0040, KIF5C, KRT10, KRT18, LACTB2, LAMA4, LOC157740, LOC1720, LOC441233, LRRCC1, LY6E, LY6K, LYPLA1, MAF, MAOB, MCM10,
MCM3, MCM4, MCM6, MED27, MED30, MGST3, MIR519B, MIR622, MRPL13, MRPL15, MRPS28, MSL3B, MTBP, MTERF3, MTFR1, MYBL1, MYLIP, NCAM2, NDUFB3, NDUFB6, NDUFB9, NEFL, NEXN, NIPAL2, NMU,
NPNT, NPTX2, NRBP2, NSMCE2, NTAQ1, OR2T11, OR7E37P, ORC6, OSGIN2, OTULINL, OXR1, PAG1, PAX8-AS1, PBK, PCDHB8, PCLAF, PCNA, PCOLCE2, PDE7B, PDGFD, PEAK1, PEG10, PIN4, PLEKHF2, PLSCR4,
POLR2K, POSTN, PRDM9, PRR5L, PRXL2A, PTDSS1, PUF60, RAB1C, RAB2A, RAD54B, RASSF9, RBIS, REXO1L2P, RRS1, S100A4, SAMD5, SBSPON, SCD, SCHIP1, SDC2, SELENOP, SERPINF1, SESN3, SH3PXD2A, SLC26A9,
SLC27A2, SLC30A1, SMCO4, SNCA, SNORD115-3, SNORD115-31, SNORD115-41, SNORD116-14, SNORD116-15, SNORD116-21, SNORD54, SNX16, SPARC, SPATA41, SPMIP11, SPTSSA, STMN3, STXBP1, TAS2R19, TATDN1, TBC1D31, TCEAL9, TCF19, TCF4, TEX15,
TLCD4, TLL1, TMEM14A, TMEM64, TMEM65, TMEM70, TMPRSS15, TNFRSF21, TNNT1, TOMM7, TSPAN8, TTC32, TUBA1A, TUBA3E, TUBBP5, UBE2V2, UTP23, VPS28, VSNL1, WDR76, XAGE-4, ZNF204P, ZNF208, ZNF251, ZNF367,
ZNF675, ZNF704, ZNF705A, ZNF765, ZNF823

Down-regulated or lower (320):
TSPAN1, XDH, HSD17B2, ADAMTSL4-AS1, FGL1, ELOVL7, TMEM39A, ASPA, GRAP, SMR3A, ZNF841, FZD4, SATB1, SNX10, ITGA3, EPB41L4A, QSOX1, CLDN1, FLJ25715, SERINC2, CADM3, SUSD6, PTGES, CATSPERB, CHST15,
GK, CXCL10, WWC1, TGM1, PDZK1IP1, NEDD4L, SLC7A1, CLCA2, RGS2, KCNT2, CD55, DUSP23, PHYKPL, IARS1, KLHL25, CXCL1, GCNT4, ERAP1, EFL1P1, TFPI, ITPKC, SPX, AARS1, XPR1, PID1,
ENPP5, BCAT1, ACO1, CFB, GFPT1, IL1A, CBS, TNFAIP6, EREG, LGALS9, IL13RA1, ASB12, ABLIM2, MAP7, ZDBF2, SRGN, GPR141, GHR, CD163L1, NRN1, ZBED2, PLPP5, VNN1, ADCY3, ICAM1,
AREG, TFRC, INPP5D, ABCC3, DSE, MIR205HG, CSF3, OR5P2, ABCA6, IL4R, MIR19B1, COL8A1, CYP2J2, SYNPO2, ZNF717, CLGN, GALNT15, P2RX4, UGCG, REPS2, SERPINE2, ZNF285, ADGRL3, NBR1, SAMSN1,
PHLDA1, GPR83, IL1B, CA12, SNED1, S100A12, DLGAP1-AS1, VNN3P, RPS6KA2, C3, NRCAM, MAL2, DEPP1, LAMB3, SLC26A2, ACSL4, ALPK1, PXDN, IL6, APMAP, PNLIPRP3, GPT2, SERPINB3, CHAC1, MYO1B,
ACP3, PI3, MIR29C, CARS1, TNFAIP3, ADAM21, SLC39A14, CPD, RSAD2, SLC16A13, FAAH2, PRSS40A, H6PD, BAMBI, ADAM21P1, ITGA5, GK5, RHBDD1, OGT, CCL20, SGMS2, ERMP1, CFH, C1S, CXCL8,
ADAM12, MRGPRX3, TRIM25, WBP1L, PLEKHA6, BICC1, IL33R, BIRC3, AKR1B1, SLC6A9, RHOU, LTBP1, CYP3A5, KYNU, SLC7A2, TNFSF4, STC2, GBP2, SAA1, TNIP1, OR4S1, NABP1, SERPINA3, SHOC1, AGFG1,
ENTPD7, GADD45B, ADGRG6, STAT4, ZNF487, STEAP1B, EIF4EBP1, COG5, CHI3L1, MARS1, LOC727924, FBN2, EVI2B, ANP32A-IT1, CRIPAK, BAGE4, DEFB131A, MCTP2, LACC1, SLC39A8, DUSP6, CLIC4, SLC31A1, THSD1, SOD2,
SLC11A2, ZC3H12C, IL1RAP, DNER, LCE1B, COL17A1, EFNA1, LINC01561, FAP, TUFT1, IRAK3, ARMCX3, TRANK1, RIGI, H4C14, GPC6, MDM2, PAPPA2, TBX3, FLJ32742, IFIT3, NAMPT, PRICKLE1, DNAJB9, CARD17P,
ZNRF4, IFI44L, MMP12, TRIM22, GDA, PCK2, ANK2, SCNN1G, TNFAIP2, GSTT4, AGR2, ACSL1, TLR3, WARS1, NFKBIZ, ZMAT3, BMP1, SULF1, IFIT2, RFPL4B, SAT1, CLMN, HK2, OR51A4, ALDH1L2,
PTPRM, ATP13A3, GDF15, VEGFA, SUSD2, ANXA3, DCN, VLDLR, DNAJC16, GGT5, OR52E6, GARS1, SDR16C5, PTX3, NT5E, SERPINA1, BTN3A1, STRIP2, ACKR1, PRG4, SSTR1, PHEX, ASNS, STAT2, TC2N,
PCDHB4, PHGDH, S100A9, TMEM40, CTH, SEC24D, ZNF594, SARS1, MIR21, TSHZ2, APOL1, PGM3, VCAN, S100A8, SEL1L3, LHFPL2, PRSS1, SLC7A11, LY75, LAMB1, NBEA, GSAP, EHF, SH3RF2, SLC32A1,
SSH1, SLC22A4, RIPOR2, BCL6, KCNQ3, PSG6, SLFN5, WDR13, TMEM45A, DUSP1, ETS2, PITPNC1, LPAR1, OR1F2P, CD14, SAA2, DNAI3, SAA4, CLTCL1, NCOA7

Gene set: TFPI OE human GSE30037 sample 2339
Study: GSE30037
